Set: AD-15-VR38_10uM
Species: Homo sapiens
Database: Harmonizome dataset NIBR DRUG-seq U2OS MoA Box Gene Expression Profiles
Description: Dose=10uM, (2S,4R)-N-[(2S)-6-amino-1-(1,3-benzoxazol-2-yl)-1-oxohexan-2-yl]-4-[(4-chlorophenyl)methoxy]-1-[2-(5-methyl-2-piperidin-4-yl-1,3-thiazol-4-yl)acetyl]pyrrolidine-2-carboxamide, trypsin inhibitor;Plasma Kallikrein (KLKB1) inhibitor;Prostasin (PRSS8) Inhibitor;Matriptase (ST14) inhibitor targeting PRSS8, ST14 (Novartis, 59014525)
Link: https://pubchem.ncbi.nlm.nih.gov/compound/59014525
Set type: drug perturbation
Association: gene-drug perturbation associations by differential expression of gene following drug perturbation
Measurement: gene expression by RNA-seq

Increased expression (1):
UBC

Decreased expression (1):
FLNC
